# Tebuthiuron

Organism: Homo sapiens
Source: Enrichr library LINCS L1000 Chem Pert Consensus Sigs
Set type: genes differentially expressed after treatment with a drug or compound
Resource: https://maayanlab.cloud/sigcom-lincs/#/Download

Up-regulated or higher (248):
DNASE1L3, AHSG, ATP8A1, TIMM8B, KIF14, TYMS, CACYBP, CLEC2B, STUB1, SAMSN1, PSMB8, TACC3, PRKAR2A, RCAN1, MCM4, CEP68, UGT2B17, POGLUT2, SCGB1D2, SMC4, CAST, ATP5ME, ZWINT, PPOX, RPS4Y1,
PAAF1, HDAC9, TNIK, PDGFD, SCGB2A1, SELPLG, TGFBR2, ENDOD1, PEG10, ALCAM, ENOPH1, PCNA, SUV39H1, IPO13, ALB, ITGA6, RPA3, WDR3, LYZ, MYBL1, CLC, IGFBP4, ATP1B3, SGK1, TFF3,
NUAK1, AQP3, ASXL2, LRRC8D, RTN2, ID3, HMG20B, ST6GAL1, LEFTY1, UBQLN2, CXCL12, HNRNPD, PIGB, DVL3, ADARB1, CD200, ARHGEF7, CNN3, GOLGA8H, DLC1, TPSAB1, CARD10, OPN3, FST, RRS1,
MSANTD2, LEF1, HLA-DQB1, MMD, RTN4, PDGFRA, CXCL14, PSMD11, GOLGA8A, ITGA4, PRUNE1, TFPI2, HSPA1A, TNFRSF11B, CD40, CDC42EP3, BID, ARHGAP45, EVI2A, TPSB2, HOXD1, PRG2, KANK1, SRGN, CD69,
RNF43, CALML3, TAF4, RARRES2, NARF, FGFR3, SYNJ2, CERK, ATM, FABP1, NLK, CHMP4A, HMGN3, MAGEA3, ATF5, MINPP1, TUBB2B, PWWP3A, JCHAIN, COLEC12, UBE3B, PLEKHJ1, TMEM45A, FCER1A, HMGCS2,
CIAPIN1, USP7, SOX9, EXT1, CYCS, EXOSC4, CFI, DEFA5, TSPAN4, HPGD, EIF5, TLE4, USP22, NR2F1, RAPGEF2, FCGR2A, PDGFC, THBS1, FMO1, CDC25A, CRP, LAP3, GGCT, BBOX1, ZFPM2,
PRKCA, SATB2, RDX, HSD11B2, GSPT2, UROD, TRIB2, NID1, FSCN1, ZBTB20, ID1, NMU, OIP5, SLC39A8, TFR2, AVEN, RELN, CCNF, CHEK1, NETO2, AUTS2, HSPA8, CDC20, GGH, LCMT2,
LMNB1, ID4, NAA40, P3H2, PMM2, HLA-DPA1, NUP62, MARCKSL1, GATM, SCGB2A2, PPP2R1B, LAPTM4B, VPS37B, CDC7, NPAT, KPNA2, HERC2, CST1, TBC1D4, CCNE2, PRKAR2B, IFRD2, PPT1, WIPF1, PRPF4,
DHCR24, SLC38A1, ZNF512B, LBP, GBE1, MTCL1, ASPM, CCNB2, THY1, FOLR1, HNRNPU, TM4SF1, DPYD, CD36, IGFBP5, LAMP3, TPBG, BPTF, SNRNP25, SNF8, YTHDF1, ROBO1, ATP2B2, DAB2, SH3BGRL,
COL6A3, AASDHPPT, CSF2RB, PCK1, STK10, FSD1, PPP1R16B, FZD10, SERPINE2, CX3CR1, NREP, CD38, BEX3, NDE1, IPO9, LAMA4, EMP2, DOCK10, ZEB1, SLC20A1, ERBB2, ZW10, RFTN1

Down-regulated or lower (242):
ABCG2, ACSL3, AGR2, ALAS2, ALDH1A1, ALDH1A3, ANXA10, AR, ARPP19, ASNS, ATF3, ATF4, BAALC, BANK1, BBOF1, BBX, BHLHE41, BPIFA1, BTG2, BUD31, C1QTNF3, CALCOCO2, CALHM2, CALML4, CAPN2,
CCDC86, CCK, CCNB1IP1, CD34, CD59, CD81, CD82, CD99, CDH1, CDKN1A, CES1, CETN2, CGRRF1, CHI3L2, CHRDL1, CITED1, CLDN4, CLDN7, CLIC1, CLIC4, CLMN, COG5, COQ10B, COX7A1, CRK,
CSTA, CSTB, CTSE, CTSL, CXCL13, CYP1A1, CYP1B1, DDAH2, DDIT3, DDIT4, DDOST, DLG5, DNAJB9, DNASE2, DRC9, DUOX1, E2F2, EIF2S3, EPCAM, EYA2, FASN, FBXO11, FBXO3, FCGRT, FLNA,
FPGS, FTH1, FXYD3, FXYD6, GABARAPL2, GABRP, GADD45B, GALNT3, GLUL, GNG12, GPATCH8, GPRC5A, GRHL2, GRK5, GRN, GSTP1, GULP1, HERPUD1, HMOX1, HOPX, HS3ST2, HSD11B1, HSP90B1, HSPA13, IFT57,
IGFBP6, IKZF1, IL11RA, IL1A, IL33R, IQCK, ISG20, ITGB1, JAKMIP2, KLF2, KRT19, KRT7, LAMB3, LRP4, LRRFIP1, LTBP3, LTF, MAOA, MAP1A, MBOAT7, ME1, MPHOSPH8, MS4A1, MSMB, MSRB2,
MSX1, MT1M, MTERF3, MTMR11, MUC4, MYBPC1, MYOC, NAMPT, NCKAP1, NKX3-1, NPC2, NPIPB3, NPTXR, NPY1R, NR0B1, NSDHL, NUPR1, OAS1, OAT, OSER1, OSR2, P2RX4, PALLD, PARP4, PBXIP1,
PCK2, PCSK2, PCSK5, PDE4DIP, PEG3, PGC, PHF11, PHLDA2, PITRM1, PLD3, PLPP3, PLTP, PPP1R15A, PROM1, PRPF19, PRRG4, PSAP, PSD3, PTER, PTX3, PXN, RAB11FIP1, RAB11FIP2, RAB25, RAMP1,
RAP1GAP2, RBPMS, RIOK3, RNF10, RNH1, RRAS, RRP12, RSL1D1, S100A11, S100P, SAT1, SCGB1A1, SCRG1, SELENOP, SERPINB1, SERPING1, SH3BGR, SH3YL1, SHTN1, SLC3A2, SLC44A4, SLC4A1, SLC7A7, SMPDL3A, SOD2,
SORD, SPARCL1, SPINK2, SPINT2, SREBF1, SSR4, SST, STEAP1, STK26, STX1A, SYT1, TACSTD2, TBX3, TG, TGFB1I1, TIMM9, TM4SF4, TMBIM1, TMEM100, TMEM231, TMEM59, TNFAIP2, TNFRSF10B, TNS1, TPM2,
TRAF3IP2, TRAPPC3, TRMT2B, TSC22D1, TSC22D3, TSPAN1, TWF1, UBXN7, UPK1B, VAMP7, VEGFA, WFDC2, WIF1, YBX3, YME1L1, ZBTB16, ZNF277
